BRD-K72414522_AZD-5438_PC3_24_h_1.11_um
Homo sapiens, Harmonizome dataset LINCS L1000 CMAP Signatures of Differentially Expressed Genes for Small Molecules

Set type: small molecule perturbation
Association: gene-small molecule associations by differential expression of gene following small molecule perturbation
Measurement: gene expression by L1000 assay

Increased expression (87):
1060P11.3, ABLIM1, ACSF2, AKAP12, ALDH2, ARNT2, BDH1, BHLHE41, BID, BMP2, BST2, C3, CA2, CCNA1, CD40, CDCP1, CDH3, CFB, CHST15, CRIP1, CYBA, DEGS1, F2RL1, FADS1, FHL1,
FOLR1, GAL, GALNT12, GALNT14, GPC3, GUCY1A1, HES1, HLA-DMA, ITPR1, KCNK1, KDELR3, KLK10, KRT17, KRT18, KRT8, LGALS2, LGALS3BP, LOC100505650, LTF, LY75, MLPH, MMP7, MSLN, MUC16, MUC5B,
NPDC1, P4HTM, PCDH7, PDZK1IP1, PIK3C2B, PLOD2, PPIF, PRKACB, PTGS2, RAB40B, RBP1, RBP4, SCG5, SCGB1D2, SCGB2A1, SEL1L3, SERPINA1, SEZ6L2, SLC39A8, SLC4A4, SLPI, SOX9, SPON1, ST14, STEAP1,
SYNGR2, TFF1, TFPI2, TGFA, TNFAIP2, TNFSF10, TPD52, TSC22D1, TSPAN1, TSPAN3, TSPAN8, WFDC2

Decreased expression (77):
NEK2, C1QB, CENPA, AURKA, ATF5, SS18, KIF18A, ODC1, NR1D2, KIF23, C6orf62, SRSF3, KIF20A, C1QA, SELENOP, FOXO4, CITED2, PSRC1, CDKN3, EGR3, PFDN4, CDC42, CEMIP, EPB41L2, CX3CR1,
LANCL2, IGFBP4, ANP32E, ADI1, PLK1, EIF5, YKT6, IGFBP5, HPGD, GPSM2, UBE2S, H2BC12, FZD7, HMGB3, MIR22HG, TXNDC9, TMEM50A, ASPM, KIF14, EPS8, H2AC6, S100A8, CENPF, CCNF, LMO3,
DLC1, CENPE, GPNMB, KIF11, PEG10, RND3, ABCC5, DLGAP5, CEP15, SEC61G, CD163, TOP2A, SGCB, LUM, CIT, CETN3, GNA15, BEX1, RHOBTB3, XPO7, HLA-DRA, H2BC12L, TUBB2A, NDC80, FGF13,
BUB1, HMMR
